# NABP1

Organism: Homo sapiens
Source: CM4AI KOLF21J CRISPRi Gene Perturbation Atlas, Harmonizome

Up-regulated genes (220):
ALOX5AP, CLEC18B, GADD45G, HEATR9, SPACA7, SLC22A13, DDI1, GNG5B, FAM227A, AVPR2, EPPIN, OR7C1, PSME3IP1, C11orf16, OR51M1, CELA1, CSNK2A3, ABTB1, TMA7B, VN1R2, P2RY13, TRIM67, GPR150, LY6L, SPSB2,
PF4V1, A1BG, MMP12, TGM5, MYOM3, C11orf91, C1QTNF9B, SLC16A7, HHIPL2, CERKL, NFE2, HK3, FMR1NB, PIK3C2G, RS1, TMEM132C, ARL13A, PSMA1, SHISA7, FGF10, LIMK2, SGCE, GALR3, MOK, TGM4,
CAMK2B, FGF3, SMARCAD1, ADAMTSL2, MROH5, PLEK, AMER3, MICAL1, ACTL10, SLC36A3, SMIM41, EXTL1, OPN4, SSTR5, ARHGEF4, GOLGA8T, APOL3, SYNGR4, TPPP, CIDEC, CYLC1, MYLK2, OTUD6A, ADRA1D, VSIG10L2,
CST11, C11orf96, SNX11, OR10A2, FOXG1, MYH15, POU3F2, C2orf78, ADGRA1, FAM178B, C1QTNF9, CNTN6, ACKR2, ENTPD8, LOC122526780, DLX5, SDR16C5, LYPD2, UCN, ZNF30, CHRNA1, COPG1, TRIM72, PKP2, PRR29,
MYH13, SLC17A8, CFAP97D1, MARVELD2, SEC22C, LOC124905976, CLIC3, LONP2, ADGRF5, GML, OR5V1, CPA3, SCRG1, FETUB, GOLGA6L9, RGPD3, DENND11, LONRF3, TEX38, DLK2, BKGD, TPPP2, SAA1, TRPC5OS, OR13A1,
IL37, IL2RB, STING1, ANKRD61, LOC107986837, EXOC1L, OCSTAMP, S100A5, KCNC2, GPR52, GSTT4, SNAI2, TMPRSS3, KIF4B, TUT7, CT55, OAS3, HLF, MLXIPL, ITGB2, TMEM121, CCDC166, MS4A15, TNPO2, ASIC3,
NAPSA, PRICKLE4, RFX6, CBLIF, RASA1, ALX4, AGO4, CSF1R, LARP4, HBA1, MRC1, NIPA1, CTAGE4, CD300LF, SPATA9, TSPAN17, ALKBH7, GATA1, SCNN1G, RWDD3, CD79A, ERO1B, BPIFC, CFAP99, PEAR1,
NKX2-5, CFB, FOXP3, OR2J3, PROSER2, NOX4, SRA1, HEPN1, ACKR5, NOP16, DTX2, CDH1, HEY1, GPR22, OTOP2, IGSF9, PARS2, IL17REL, APOL1, FTCD, CFAP74, NEUROG3, MAGEB17, SAE1, TXNDC17,
ACP4, CIBAR2, STMND1, KLHL40, BTG4, ICAM4, DAP, MB, AVPR1A, FGFBP1, MIP, DPEP3, XKR3, TCF24, L3MBTL4, IQCF1, CCDC185, SMPX, AVPR1B, THSD7A
